BA-44-SG89_1uM
Homo sapiens, Harmonizome dataset NIBR DRUG-seq U2OS MoA Box Gene Expression Profiles

Dose=1uM, {4-[4-(6-Isopropoxypyridin-3-yl)-5-(4-trifluoromethoxyphenyl)-oxazol-2-ylmethoxy]-2-methylphenoxy}acetic Acid targeting PPARA, PPARD (Novartis, 11678481)

Link: https://pubchem.ncbi.nlm.nih.gov/compound/11678481
Set type: drug perturbation
Association: gene-drug perturbation associations by differential expression of gene following drug perturbation
Measurement: gene expression by RNA-seq

Increased expression (34):
- RPS29 (ribosomal protein S29)
- RPLP2 (ribosomal protein lateral stalk subunit P2)
- RPS21 (ribosomal protein S21)
- MRPL52 (mitochondrial ribosomal protein L52)
- RPL37 (ribosomal protein L37)
- HSPA8 (heat shock protein family A (Hsp70) member 8)
- ATP5F1E (ATP synthase F1 subunit epsilon)
- RPL39 (ribosomal protein L39)
- RPL38 (ribosomal protein L38)
- NDUFA9 (NADH:ubiquinone oxidoreductase subunit A9)
- UQCR10 (ubiquinol-cytochrome c reductase, complex III subunit X)
- UQCR11 (ubiquinol-cytochrome c reductase, complex III subunit XI)
- RPL32 (ribosomal protein L32)
- C19orf33 (chromosome 19 open reading frame 33)
- ROMO1 (reactive oxygen species modulator 1)
- RPL35 (ribosomal protein L35)
- UBC (ubiquitin C)
- SF3B5 (splicing factor 3b subunit 5)
- NDUFC1 (NADH:ubiquinone oxidoreductase subunit C1)
- PRDX5 (peroxiredoxin 5)
- COX6B1 (cytochrome c oxidase subunit 6B1)
- MT1E (metallothionein 1E)
- ECH1 (enoyl-CoA hydratase 1)
- UFM1 (ubiquitin fold modifier 1)
- IER3IP1 (immediate early response 3 interacting protein 1)
- UQCRQ (ubiquinol-cytochrome c reductase complex III subunit VII)
- TMA7 (translation machinery associated 7 homolog)
- TMSB10 (thymosin beta 10)
- RPL34 (ribosomal protein L34)
- POLR2L (RNA polymerase II, I and III subunit L)
- PSMB3 (proteasome 20S subunit beta 3)
- RPS17 (ribosomal protein S17)
- RPL27 (ribosomal protein L27)
- RPL36 (ribosomal protein L36)

Decreased expression (28):
- RPL11 (ribosomal protein L11)
- RPS14 (ribosomal protein S14)
- LRRC37B (leucine rich repeat containing 37B)
- RXYLT1 (ribitol xylosyltransferase 1)
- NFKBIA (NFKB inhibitor alpha)
- PPDPF (pancreatic progenitor cell differentiation and proliferation factor)
- TARDBP (TAR DNA binding protein)
- MYL6 (myosin light chain 6)
- SF3B6 (splicing factor 3b subunit 6)
- HRNR (hornerin)
- CMTM3 (CKLF like MARVEL transmembrane domain containing 3)
- RBPJ (recombination signal binding protein for immunoglobulin kappa J region)
- SPG21 (SPG21 abhydrolase domain containing, maspardin)
- IFNGR1 (interferon gamma receptor 1)
- BRF2 (BRF2 general transcription factor IIIB subunit)
- C1orf216 (chromosome 1 open reading frame 216)
- RNF11 (ring finger protein 11)
- DCAF7 (DDB1 and CUL4 associated factor 7)
- FAM241B (family with sequence similarity 241 member B)
- GOLGA4 (golgin A4)
- CERS6 (ceramide synthase 6)
- DAND5 (DAN domain BMP antagonist family member 5)
- NABP2 (nucleic acid binding protein 2)
- ALDH9A1 (aldehyde dehydrogenase 9 family member A1)
- CDC20 (cell division cycle 20)
- MAGED1 (MAGE family member D1)
- STYXL1 (serine/threonine/tyrosine interacting like 1)
- ZNF740 (zinc finger protein 740)
